Organism: Homo sapiens
Source: Enrichr library LINCS L1000 Chem Pert
Set type: genes differentially expressed after treatment with a drug or compound
Resource: https://clue.io/

Up-regulated or higher (13):
- TGFB1 (transforming growth factor beta 1)
- ATOSB (atos homolog B)
- ADAMTS8 (ADAM metallopeptidase with thrombospondin type 1 motif 8)
- TBC1D16 (TBC1 domain family member 16)
- DPYSL4 (dihydropyrimidinase like 4)
- SHTN1 (shootin 1)
- BRAP (BRCA1 associated protein)
- MRPS2 (mitochondrial ribosomal protein S2)
- SNHG20 (small nucleolar RNA host gene 20)
- C1orf56 (chromosome 1 open reading frame 56)
- PIGF (phosphatidylinositol glycan anchor biosynthesis class F)
- NR0B1 (nuclear receptor subfamily 0 group B member 1)
- AK2 (adenylate kinase 2)

Down-regulated or lower (29):
CPNE3, HTR2C, ASRGL1, ATP2B2, LHCGR, ANK2, ADRB2, ANXA2P1, ARHGEF18, LSR, ANXA2P2, POLE2, RBM15B, BACE2, ITCH, ACOX3, WASHC4, TMCO1, ABCA2, SLC27A3, FOXN3, MRPS16, FN1, BHLHE40, JADE2,
SGCB, RFX1, ARSJ, DUSP3

Gene set: CPD001 MCF7 6H-methyldopa (l,-)-10.0
